Gene list: BRD-K30761927
Species: Homo sapiens
Database: Harmonizome dataset LINCS L1000 CMAP Chemical Perturbation Consensus Signatures
Set type: small molecule perturbation
Association: gene-small molecule associations by differential expression of gene following small molecule perturbation
Measurement: gene expression by L1000 assay

Increased expression (210):
RPS10, F3, RPL27A, RHOH, IRF8, NDRG4, GATM, GH1, NEBL, RPS23, CERT1, ORM1, ELL2, SERPINA3, CREB3, GLUL, SAA4, THRAP3, TOMM20, TRAK1, TBC1D1, PHF11, PJA1, CDK5R1, CDK9,
LTB, SSBP3, ARK2N, NUDT3, STX10, MZB1, UGT2B28, RPL7A, RIDA, RPL9, PEX5, CNN1, HLA-DOA, TET3, PTCRA, CALY, FSTL3, SNAI1, LY6D, CALB2, ASAP2, HSPB8, COPS2, SLC9D1, PIP4K2B,
ADH1C, PER1, ATF6, FMO3, CD74, RAB4B, TULP4, CCRL2, MAL, TCP11L1, HEBP2, ERCC2, SLC1A1, PBX2P1, ABR, LSM12, RPL32, EDA2R, DENND1C, ST6GAL1, AGT, WDR48, MYH7B, VRK3, ACSM5,
TRIM16, ALS2CL, ADRA2B, MYL10, TNNC1, ELK1, SMU1, MRAS, DOCK2, IRF6, PROC, PYY2, RASA3, POMC, CD48, SLC5A5, B3GNT3, TM4SF5, PBX3, PAK3, ILRUN, SERPINB8, LMO1, SYNE3, LILRA4,
UBR5, PPP1R13L, DUOX1, CSDC2, YBX3, PPP6R2, PRMT2, FBXL2, CNNM2, RBM39, TRAPPC10, ETHE1, NFKBIL1, TOLLIP, B3GNT2, KRT16, GSTA1, ARMC6, ACLY, APBB3, GMDS, CDK2AP2, HSD17B6, CAMKMT, CLIC3,
GJD2, KMT5A, HIVEP3, TAGLN3, GAST, RPS18, DCAKD, SNN, LRRC1, SF3B4, ATG7, AP3B1, MMP10, CD82, GPX3, FADS3, RPL41, PALLD, NEFM, ATP2B4, SH3BGR, KCNG1, ZFPL1, RAB3IL1, CASR,
CLCN1, BEX4, ITPKC, NTSR1, ACYP2, RNASET2, VPS13D, TADA3, ZNF106, RNASE6, CRELD1, PLEKHF2, ZNF576, ZBTB7B, MAP3K19, DNAJB5, ZFTRAF1, CHD1, SYT2, SPRING1, HNRNPUL2, FOXN3, KCNS1, S100A14, SACK1E,
PJA2, MRPS18A, ARHGEF28, B2M, ABLIM3, SAMD4B, CAMK2B, RAB3D, SLC17A5, GNAO1, HOXC8, MAOB, GRAMD2B, SPACA9, SEL1L3, AP1S2, ART1, MLEC, FMO5, GAMT, HLA-DQB2, B4GALT1, TMEM259, MAPKAP1, DHRS12,
GNG3, A1CF, NOS2, RAP1GDS1, CHRNA3, CD79A, MCC, PYY, CACNB3, CWC25

Decreased expression (383):
TMEM109, RPA1, GRM7, MCM3, AIPL1, ST8SIA3, MCM6, LINC00588, TMEM50A, GRM5, ISLR, NBL1, FBXO4, CFAP68, NUP43, KRIT1, NOTCH2NLA, PRKAR1A, LBR, CBX3, NFYC, SMIM14, HS3ST3B1, GP6, ZNF205-AS1,
MMP27, PYHIN1, CTSL, AKAP10, DCLK2, TNFSF13B, TTI1, MC3R, STEEP1, SLC5A4, WRNIP1, PAX4, STAMBP, IFNA1, CILK1, VDAC3, CFAP69, DROSHA, GRIA3, NUP107, ELOVL1, OR2J3, AMELX, KERA, MRM2,
FAM186A, STAG2, ZNF701, PPP1R9A, CNDP2, ZWINT, PPIE, DIAPH3, EXO5, COPZ1, KCNH6, IRF2, RTCB, MCM5, NME1, OR1E1, KRABD4, ESRRB, GPR6, GSS, SOCS6, UTP14A, TRAPPC3, S1PR5, CNKSR2,
FAM111A, KIR2DL4, COL8A2, TAOK1, PYCR1, CLGN, UQCR10, TMBIM4, ARIH2, GHR, RAE1, KLHL22, PHLDA1, ZNF623, TAS2R8, SLC25A6, PCDH11X, RACGAP1, RBL1, FRMPD4, SEPTIN7, NAP1L1, GSC2, LPA, PHF14,
PDZRN4, S100A11, VEZT, BTN1A1, RFPL1, BTG4, PPEF2, CSAD, PHF20, CDK5RAP1, AIRIM, ENO1, NUP42, BTBD18, KNL1, CLCN5, MLANA, EOLA2, MAN2A2, NDE1, DIP2A, H2AZ1, FBXO7, FBXW12, PRIM1,
TLR8, ZNF234, TRAPPC4, TMEM254, TMX2, SCGB1D1, HPF1, GABRB3, CSNK1E, PLXND1, ZNF492, ZMYM1, PICALM, PSMB2, OLAH, BICC1, CHRNB4, MBTD1, ZNF613, NANOG, TCP10L, PSMA4, PLSCR2, SPTLC3, AKR7A2,
MOG, HTR2C, ACSL6, DENR, ZNF674, ORMDL2, CDH9, DDI2, SMC1A, FEN1, DDX10, EIF3D, RRM1, HNRNPR, DEPDC1B, ECT2, MFSD11, SNRNP35, UPK3A, ADAMTS9, CYP39A1, XPO6, ZNF80, CCDC121, RBBP7,
PPT1, CDIPT, LGSN, TYMS, NFS1, CYP2U1, TNFRSF1A, INPP5B, KCNJ10, SEMA3A, SNRPD3, REXO2, PRR13, EBNA1BP2, GNG10, MTIF2, KIRREL1, FGF20, RASSF9, FOLH1B, CYSLTR1, ZNF780B, H4C1, DYM, GPR19,
P3H4, C5AR2, RAB15, G3BP1, ANXA7, ZNF783, MPG, IFNA5, ORC5, PBLD, TEAD1, LINC00667, NPVF, BAIAP2L2, ZNF440, EIF1AX, GNGT1, LRRTM4, ZNF160, TLL1, LY6E, OR7E24, HRH4, RBMX2, COQ7,
NASP, ENOPH1, PDE10A, SCN1A, VENTXP1, SEC14L3, H4C7, SNW1, LSM5, POLR1B, CNTN5, TSBP1, PGRMC2, ARG2, LONP2, SNRPA1, LGALS13, EIF5A2, TTC31, SEC61G, RPL23AP32, NSUN5P1, PRPS2, ZNF157, ZNF721,
LPIN2, NPY2R, PRPS1L1, GRM3, ZFYVE16, MAGOHB, FAM204A, GGCT, TAS2R13, ADAP2, CTAGE1, ALG3, ADAMTS6, FBXO5, DPYSL4, HSD17B7, ZNF764, ZBTB20, FBXW4P1, CNOT2, UBE2C, NIT2, PIWIL1, TRPC5, USP53,
TAF4, ZNF695, COA1, ABI3BP, FOXA1, TOP3A, USH2A, ZNF652, DMP1, LDHB, MBNL1, FGF4, THOC5, LSAMP, IFNA14, TRIM9, GRIN2B, ARHGEF12, GNPTAB, PI4KB, TOP2A, ZNF362, PPBPP2, TIMM17B, POLR2J4,
CDKN1B, RECQL, HCN4, KCNA1, PLA2R1, LATS1, HAUS2, TMEM97, UTF1, RAB9BP1, HSD17B11, H3-4, LDLRAD4, FNTA, RRM2, H1-0, TBK1, GAPDHS, PPCS, RHOQ, CYLC2, CSTF1, THAP9, TOPBP1, CA1,
GLB1L2, DGKB, PTPN18, GARNL3, LSM8, MCMBP, SMARCC2, CRYBB2P1, TNP2, MYEF2, OPRM1, CREBBP, DKC1, ANKMY2, DEFB126, FOXJ3, H3-3B, EPPIN, MANSC1, RAC1, POP7, ZNF226, ICMT, PHTF2, GNLY,
ZNF223, HNRNPDL, ZNF266, LMF1, DNAJB12, C5orf15, PPIL2, BMP2K, WWP2, PSG1, FCF1, CMKLR2, MYRIP, USP1, TMOD2, BMP8B, DNAJC28, POLD3, PRR14L, QTRT2, NUP54, NEB, LALBA, NAE1, CTBS,
MOBP, MTHFD2, TAS2R9, ADGRV1, LRP5L, CISD1, GMPS, SP2
